Organism: Homo sapiens
Source: Harmonizome dataset CM4AI KOLF21J CRISPRi Gene Perturbation Atlas
Set type: gene perturbation
Association: gene-gene perturbation associations by differential expression of gene A following perturbation of gene B
Measurement: gene expression by RNA-seq

Increased expression (257):
CARD16, OR10A2, ADTRP, GSTM2, OR2J3, PTH2, PAX3, PAX6, PAX7, GFAP, ASB14, ADAD1, TM4SF20, GRXCR2, CASP4, MAP3K7CL, SLC5A8, PTX3, SPINK6, PRICKLE3, PRELP, PGAM4, MAGEA6, FGL2, PCDHB9,
SOX14, TRIM77, RFPL2, ANKRD34A, GYS2, MPP4, TPPP, ITIH6, LVRN, PNLDC1, SPAG6, SLC10A6, LOC102724877, BTBD16, PRSS22, CYP27B1, TMC3, GALR2, CXCL2, HAS1, ABCG5, PTGER2, PCDH9, TDRD9, C9orf152,
PARP10, LRRC69, CRYGA, MYO1A, DSPP, CD6, PNMA6F, IRAG2, SPATS1, TMOD4, GBP6, TAS2R60, CAPN5, CCER2, ALX4, RHCG, DUSP9, HEYL, SQOR, VSIR, GGTA1, LITAFD, SPEM3, NHERF4, OR52P1,
SEPTIN12, VXN, WDR97, CIROP, CALHM5, SMIM41, TTLL13, FIMP1, PKD2L1, C1QTNF9B, MYOT, SCRT2, MEOX1, ANXA13, AKR1D1, TNFRSF14, GGT5, NCAN, PLCXD3, SLC22A11, P2RY6, EXOC3L4, HSH2D, OR7D2, TREX2,
TMEM40, ASB9, FOXC2, XKR3, RASD1, TSPAN8, OR52E4, GCSAM, UGT2B4, GATA1, SLC6A18, WFDC13, CARNS1, PSMD1, HSD17B13, DQX1, LYG1, HHATL, DPRX, CXCR5, CXCR6, CTAGE4, KLHL41, TRADD, SMKR1,
CNPY3, FADS6, DDX4, EPX, SP100, ANKRD62, MAGEB17, FRS3, GABRP, DES, FNDC1, CLIC5, DRD4, C2CD4D, LRRC3, SDS, CDH22, TSPAN19, GPR149, GBX2, SYT5, GJC2, GALNTL5, CFB, ITGAM,
TPPP2, ANKRD55, PCDHGA2, MUCL1, SERPINA5, CHI3L2, CTXN2, LY96, CFAP61, AICDA, ITGB3, SLC17A8, ZGLP1, BCL2A1, POTEI, SDSL, NLRP7, BCAS1, OR14A2, RAB7B, PPY, CEACAM21, DNAH8, TMEM215, AHSG,
KCNH3, CCNO, XCR1, TMEM213, SLCO1C1, ANXA9, SLX1B, PADI1, CACNG3, DCST1, PADI4, AMIGO3, ZNF534, KRTAP13-4, APOA1, CYP2C19, CHAT, SPINT4, MMP3, QSER1, NEUROD1, PRG2, TMSB4X, ZNF816, ALG3,
PKN2, ALDH2, ANKDD1B, CNTN2, URB2, IRF4, TRAIP, CARMIL1, VPS37D, BTC, NME8, GABBR1, FMO4, TXNDC12, RND2, CTDNEP1, TRPM3, IDH2, FCGR2A, GRIN2D, VMP1, DYNLT5, HES6, AIFM1, VBP1,
SLC25A13, FNDC3A, ZNF429, PILRB, CYP2R1, PSTK, TCF20, ARHGAP20, PRC1, MAT2A, GSTP1, RBBP5, AGRN, ZNF160, SLC23A2, IKBKE, ACOXL, OCEL1, RPS25, GMEB2, ARL6IP1, PCCB, ISG20, PPP1CA, SFI1,
REST, WASHC2A, GNG7, PSAT1, SMARCD1, SLC30A9, FGF19

Decreased expression (110):
WDR5B ZNF783 RAB40A TOP2B CERCAM SMPDL3A NFE2L2 MICALL2 PLXNA1 SH3BGRL3 GPR135 NIPAL2 DOCK7 TOMM20L NKX3-1 IZUMO1 NUTM2G PCDHB14 ACKR3 C1orf87 TSKS LY6G6D NXPH3 PKD1L1 FAM161B
TMEM132D LOC124906010 UPP2 GRIN2C ART4 FZD9 DCAF12L2 RAB36 PARVG IGSF23 TEX46 PDE2A RBM44 PROZ HSPB6 CUL2 ANKRD50 SLC13A5 SPMIP2 PKHD1 WIF1 FOSL2 RND1 ESRRB HDAC2
SLC5A3 CRIPTO3 RAP1GAP MOK COX11 TRIM56 PRDX3 DENND2A ST6GALNAC5 ITGB4 SIT1 C1orf35 FBXW8 MRPL37 TRMT61B COQ10B MAD2L1 FAM53C TAS2R4 SLC14A2 TXNL4A FEM1B STK24 POLR3C HLA-DPB1
PNMT OR52A1 B3GALT1 FYCO1 ERICH1 SUCLA2 ADRM1 EXOC8 LY6G5B LOC122455342 SAMD13 HOOK1 HPSE TM6SF1 TBC1D23 PP2D1 FUBP3 TMEM223 CFAP300 MRPL38 RSL24D1 DRC2 ADAM17 CEP15 CDA
APP-DT ZNF572 HDAC8 LCTL CRIP3 EDEM3 CKS1B C11orf24 TMEM214 NEDD9

Gene list: PIGO
phosphatidylinositol glycan anchor biosynthesis, class O. This gene encodes a protein that is involved in glycosylphosphatidylinositol (GPI)-anchor biosynthesis. The GPI-anchor is a glycolipid which contains three mannose molecules in its core backbone. The GPI-anchor is found on many blood cells and serves to anchor proteins to the cell surface. This protein is involved in the transfer of ethanolaminephosphate (EtNP) to the third mannose in GPI. At least three alternatively spliced transcripts encoding two distinct isoforms have been found for this gene. [provided by RefSeq, Jan 2011] (NCBI Entrez Gene Database, 84720)
